Gene set: CPC010 VCAP 6H-doxapram-10.0
Species: Homo sapiens
Database: Enrichr library LINCS L1000 Chem Pert
Set type: genes differentially expressed after treatment with a drug or compound
Resource: https://clue.io/

Up-regulated or higher (36):
BAG4, IPO9, CCKAR, PTK2B, IFNA2, GPR161, GPR22, MTCL1, SORBS3, ADCY9, TRAPPC6A, BAZ2A, CYTH1, NR0B1, UBR7, ATP2B1, RRN3, DMAC2, BRAP, GABBR1, HEMK1, ATP11B, TBC1D1, ITGA2B, TGM2,
PAK6, NR0B2, CENPM, PIGH, CD8B, AMDHD2, IL16, KLF9, NFX1, KRT5, DDIT4

Down-regulated or lower (14):
AKT1, ASAP3, AURKA, CDK10, CDKN2D, CYP3A43, ECEL1, EPS8L2, LHX1, NALF2, PLCB3, SESN1, SMNDC1, VPS26C
